# 8Week Islets Abca12 Pancreas GSE140378 1

Organism: Mus musculus
Source: Enrichr library RNAseq Automatic GEO Signatures Mouse
Set type: genes differentially expressed between conditions of a GEO RNA-seq study

Up-regulated or higher (250):
Dhrs7, Rell1, Gm45105, Lamb3, Rab5if, Tra2a, Amy2a4, Polr2i, Galnt18, Srm, Rflna, Cela1, Ctrb1, Tubb6, Rabggtb, Rpl13a, Pvr, Eif6, Tac1, Phf5a, Aimp1, Bag5, Rps27a, Rpl3, Pign,
Stoml2, Wdfy1, Pnlip, Adgrg6, Afm, Rpl6, Pde1c, Cela2a, Tnfrsf12a, Dusp26, Tuba1a, Cldn4, Ccdc86, Yipf5, Trmt2a, Txnrd2, Zfp36, Tmem181b-ps, Ank, Smdt1, AC182748.3, Crybb3, Slc24a5, Tspan7, Cabp7,
Fam151a, Mier2, Klf10, Hirip3, Rgs2, Tuba4a, Stom, Creld2, Cct3, C2cd4b, GM20390, Nfil3, Rnaset2a, D5Ertd579e, Cabp1, Ykt6, Tacr3, Xntrpc, Plp2, Pard3, Clic1, Gm15446, Cpa1, Cpb1, Rps5,
Eif4a3, Clu, Eps8l2, Nop2, Gcgr, Sprr1a, Clk3, Dkc1, Dusp5, Mfsd6l, Amy2a2, Nop53, Gng4, Zfp932, Adck5, Sertad1, Erdr1x, Pnliprp1, Nr4a1, Rpl12, Cldn3, Tubb2a, Fkbp11, Krt8, Tnfrsf11b,
1700123O20Rik, Crispld2, Tubb4b, Jun, Dusp4, Odc1, Tmem163, Rps16, Il17rc, B3gnt9, Krt18, Cd82, Igsf5, Mogs, Tph1, Nme2, Nbn, Mvp, Klf6, Gale, Asphd1, Stx1a, Shb, Adora2a, St14,
Ppan, Stk32b, Nptx2, Asl, Khdrbs3, Il13ra1, Gadd45g, Rpl18, Prkcb, Fance, Calr, Slc11a2, GM21897, Tuba1c, Pgrmc2, Dynlt1c, Ppp1r17, Stx4a, Dusp10, Rtca, Eif3g, Prss2, Vps16, Cel, Snrpg,
Lpl, C2cd4a, Sfn, Amy2a3, Cldn7, Fos, Reep2, Katna1, Scnn1b, Nop56, Ngdn, Rgs17, Cela3b, Prss3b, Ppy, Dph3, Serpinb6a, Upp1, S100a10, Gem, Try4, Rpn1, Erp29, Crls1, Amy2a5,
Caps2, Cdc42se1, Ca15, Rnh1, Pabpc4, BC029214, Actg1, Gde1, Ddx55, U2af1, Camk2b, Tmem215, Mt2, Amy2a1, E2f4, Try5, Ifrd1, Smyd5, Sult4a1, Zc3h3, Tcf7l1, Inhba, Csf2rb2, Rpl8, Plaat3,
Slc35b3, F11r, Dqx1, Tsen54, Ptprk, Tmed6, Rpl32, Rpsa, Llph, Tubb5, Cct7, Pyy, Lsr, Gpd2, Psmb4, Bcl3, Tbrg1, Cystm1, Ceacam1, Sdf2l1, Camk2n1, Tapbpl, Rdh1, Epb41l4a, Morc1,
Rnpep, Tuba1b, Tmem181a, Utp3, Itpkc, Cox16, Herc4, GM28046, Tssc4, Nme1, Rbpjl, Yars1, Josd2, Rpl9, Nop58, Amigo2, Ccdc124, Ctrl, Cebpd, Tmem39a, Rps2, Eif4a1, Zpr1, Igf1r, Rab3b

Down-regulated or lower (248):
Sox18, Abat, Sulf1, Brd10, Kdr, Lsp1, Ncf2, Plekho2, Ptprb, Ralgds, Hlcs, Sh3bp5, Cpne4, Clec16a, Lpp, Dlc1, Aldh1a3, Abca8b, Spock1, Lipa, Col4a2, Aff2, Med13, Galc, Fmn2,
Cygb, Pecam1, Col25a1, Nap1l5, Psd3, Wdr7, Abhd15, Rmnd5a, Cdk14, Phc3, Cdk2ap1rt, Negr1, Postn, Ddr2, Nbl1, Zfp1009, Zfp174, Lnpep, Dennd5b, Cd53, Satb1, Klhl24, Cdh7, GM20503, Rasgrf2,
Cacna2d1, Rasa3, Gm3055, Aqp4, Tbck, Bach2, Jmy, Runx1t1, Il33, Svil, Gbp8, Plac8, Mki67, Bmpr2, S1pr3, Ubr1, Ets1, Pde4b, Prrx1, Smad6, Pik3r4, Lama4, Apobec3, Ptpn6, Bgn,
Pdgfrb, Tmem130, Tiam1, Gm10221, Gm14412, Atp2b2, Cpeb2, GM28048, Col6a3, Gpnmb, Adgrl3, Akap13, Gm14567, Pdpr, Gm14303, Cntn3, Cand2, Cacna1d, Nr3c2, Scn4a, Rora, Zfp462, Kmt2e, Trim9, Gimap6,
Adam22, Heca, Pik3r3, Rab3c, Ugcg, Cib3, Map4k1, Calcoco1, Cd22, Fyco1, Tmem254, Eng, Inpp5b, Rfx6, H2-DMb2, Ica1l, Akr1c14, E2f1, B3galt2, Tmem245, Fnip2, Pclo, Laptm5, Loxl2, Serpina7,
Necab2, Nrp2, Syk, Rbm38, Ucp2, Ksr2, Cd38, Epas1, Bcl9, Ucn3, Tfdp2, Prune2, Tshz3, Mgp, Tie1, Dennd2b, Csgalnact1, Rnf157, Wdr6, Adgrb3, Pcyox1, Il6ra, Crebrf, Rc3h1, Ube3a,
Sgk1, Sesn3, Sparc, Zfp619, Notch4, Itgb3, Apob, Ltbp2, Apba1, Arhgdib, Fras1, Col6a2, Itga5, Tnxb, Limch1, Kif21b, Plxnc1, Slco1a6, Pde3a, Me3, Casr, Cnbd2, Cd93, Dyrk1b, Dcx,
Dcn, Col4a1, Vps41, Lcp1, Dnajb14, Ccl11, Gm15280, Ca8, Gatm, Slc29a3, Sparcl1, Dcun1d4, Arhgap31, Map2, Hip1, Tcf24, Thsd7b, Msrb3, Ret, Pik3c3, Rasal2, Nckap5, Dzank1, Miga1, Kdm2b,
Glcci1, Lonrf2, Tasor, Igfbp5, Adgrl4, Fscn1, Ush2a, Chd9, Aass, Bckdha, Msn, Osbpl8, Slc24a2, Syne1, Sgpp1, Fam177a2, Acvrl1, Glb1l2, Plvap, Thbs1, Clmp, Cldn8, Tbl1xr1, Setd7, Inpp5k,
Nid1, Cald1, Fbn1, Colec12, Lrrk2, Rec8, Rassf2, Lrrc58, Slc12a6, Emcn, Adam12, Scn3a, Insig1, Hs3st6, Rtn4rl1, Tmod2, Angpt2, Ptbp3, Ralgapa2, Cntnap2, Pgap1, Paxip1, Fam135b

Study: GSE140378
